PDCL3
Homo sapiens, Harmonizome dataset CM4AI KOLF21J CRISPRi Gene Perturbation Atlas

phosducin-like 3. This gene encodes a member of the phosducin-like protein family and is a putative modulator of heterotrimeric G proteins. The protein shares extensive amino acid sequence homology with phosducin. Members of the phosducin-like protein family have been shown to bind to the beta-gamma subunits of G proteins. [provided by RefSeq, Jul 2008] (NCBI Entrez Gene Database, 79031)

Set type: gene perturbation
Association: gene-gene perturbation associations by differential expression of gene A following perturbation of gene B
Measurement: gene expression by RNA-seq

Increased expression (286):
OR52P1 ANKRD45 RNASE1 GALE LTB4R KCNH6 ELN NGFR PAG1 KCNN1 SCUBE1 RASSF7 KRABD3 DOK3 SEMA3C GABRB2 PDE6A SEZ6 NOXO1 ZNF888 ZBTB45 VSTM2L TNC HNMT RFX2
LIF TAP1 SYNPR FGF20 SLC5A2 RPL41 FAM180A MS4A4E PTPRN GOLGA8T BTN1A1 CD1D NCMAP ISM1 MUC1 C1orf116 BTN3A3 NYAP2 IL15RA UPK2 ZNF436 GRXCR1 FAM3D FAM3B ANGPT4
TCP11L2 ZNF584 SIX1 PLEKHG4 ELF3 GSDMA TTC21A TNNI1 FABP5 SWI5 SNAP25 FBXO8 SLC23A1 KCNRG SLC39A5 ESPN SLC5A12 ASMT UBE2C AVPR2 CA9 COL8A2 CD300A GOLGA8S KLRD1
SERPINE3 PSMB1 NOD2 MYBPC1 NPM2 C8orf48 CCDC63 NME3 BMP8A TCP1 FETUB F7 TMIE ANXA10 MATCAP2 SEPTIN4 TTLL13 GGTA1 MCUB HARS1 PYCR3 LINGO3 GPR34 ACTA2 DNAAF1
HS1BP3 FMO2 ATOSB TAMALIN CIMIP2B CIMIP4 MAP3K4-AS1 CSP2 LINC02762 SAXO4 PNMA8C SPAAR TEX46 RNF227 CFAP100 JAML PTGR3 TAF9B RPS9 SLC25A6 ID1 CNOT7 OR2L2 ART3 CCK
ESR1 GHRHR IFRD2 GDF15 OVOL3 C10orf67 CATSPER3 GLYCTK MTMR14 PPM1J TTR TTLL2 CHST1 RAB36 GOLM1 ZNF446 BHLHE41 TRPA1 SLC22A1 PRDM6 ATP6V1G2 SAMD14 MPPED1 STAR DRP2
NAT16 CLIC5 APLNR IBA57 UFSP1 SMAD9 BCL6B RSPH10B2 AQP5 FAM50B CRTAC1 ANKRD63 HOGA1 CDHR1 SRRM5 EBF2 RPA4 CERCAM PXT1 VTCN1 ENDOD1 UTS2B PTGDS ADGRL4 TMEM150B
RASGEF1A GNG8 OR3A2 MMAA BMX FAM163A IL21R OLFML1 ITGA10 RASL11A CLUL1 SCNN1B KIFC2 FECH IP6K3 PNO1 PRTN3 B9D2 ADGRD1 SOSTDC1 KCTD16 LRP4 EPHA10 IGF1 ARG1
CD248 PCDHGA4 P2RY13 CLEC18C INSL3 IL18 CHI3L2 ALKBH7 CYP26B1 EMILIN3 TGFB1I1 PROK2 NMBR CACNB1 RAMP1 TECTA MEIS1 RNASEL IL23A NLRX1 DZIP3 PFKFB2 ENG GRM2 FXYD2
ERVV-2 KAT2B SPAG1 CFAP53 BMP2 PRLR CRH RLN1 TTC22 PRSS35 MCOLN3 PTGER2 COL15A1 IDUA CRYGA DAXX MMP28 MAP1A PRDX1 TRPM8 TNS2 NAT1 KCTD4 TBC1D20 SHBG
ANXA1 SPDYE2B DNAJB7 DISP2 BRI3 AOC1 GALNT9 SPINT4 NRG2 ICAM1 PSTPIP1 AMPD2 KIF19 KIF11 TTBK2 NDUFB8 MPC2 CIRBP XTBD1 TPST2 IFT140 HMGN3 SRSF9 RUNX1 PLBD2
MDP1 CRYZL1 CTTNBP2NL CFAP97 SMIM15 NDEL1 EGF RBBP6 MTERF4 ORAI2 HAP1

Decreased expression (156):
ADGRL3, CCDC102A, PUS3, HGS, A2M, ZNF44, PIK3C2B, POMZP3, PTCHD4, ETFA, SPSB3, ZNF350, LMBRD2, CATSPERB, NOP9, KIF2A, ENTPD6, FEZF1, KEL, TMC5, TCF4, ARHGAP44, MREG, FAM117B, DNALI1,
M1AP, PHB2, DNAJC1, ZNF792, CACNA1D, HEXIM2, ADAMTSL1, TSC22D4, WDR86, CSNK2A2, SCAF11, MMP26, LRRC66, MARCHF2, FAM89A, ZNF354C, CIT, FBXW9, ZNF518A, ATAD3A, NME9, TIFA, ESR2, SPDYA, ALKBH6,
NPIPB11, ABHD11, RNF180, KLB, ADPRHL1, ZCRB1, CNEP1R1, EIF4H, SCYL3, CCNG2, MBD5, CPT1C, CDNF, DCBLD1, TINAGL1, EHD2, PLAGL1, CRTC2, AACS, DYNLT2, ZCWPW2, TM6SF2, EIF4A3, STUM, DGKH,
NRP1, ACSF3, KLHL17, SLC35F3, ACOX2, PDCL3, ILDR2, ZNF385B, PEAK1, KANK3, KANK1, ZFAND2B, N4BP2L1, POLR3A, C6orf136, SIRPA, PROS1, RNF123, DENND1C, SERP2, MRPS9, CHMP6, SLC25A36, AFAP1L2, LPXN,
SHOX, ITCH, ANGPTL2, MT1H, DTNBP1, BOK, TMEM8B, PRCD, NR1D1, ALDH1A1, ZNF488, TRAF1, SMG6, WBP2NL, FADS2, PEX11A, KLHDC4, DDI2, OXNAD1, NTN1, HMBOX1, ZFC3H1, GOT2, SMAD7, GLS,
AFF4, PTPN2, ABCC6, MNMIP1, USP19, LRRC27, XKR5, FABP6, RHBDF1, GPNMB, DAAM2, TCTN1, IGF2BP1, SNX32, MAGEE1, INSC, ATP12A, KCNH8, ZC3H12B, CPSF6, ATE1, ZNF280C, TCF20, NEDD4, WDR91,
PKP4, RAB30, NEURL4, ZNF90, CKLF, LATS2
